Gene list: Genes Up-Regulated In Expression In Mesencephalon Of 24 Mon Ataxin-2 KO Spinocerebellar Ataxia 2 Mice GSE55177
Species: Homo sapiens
Database: Enrichr library HDSigDB Human 2021
Study: GSE55177
Set type: gene signatures collected for Huntington's disease research
Resource: https://www.hdinhd.org/

Genes (18):
ATP10D, CABCOCO1, CMBL, ECRG4, FABP7, ISOC1, MMP14, OLFML1, PAPPA, RAB27B, RND3, RPGRIP1, RPS3, RTP4, SCN3A, SLC15A2, VPS33A, ZNF608
